Organism: Homo sapiens
Source: Harmonizome dataset Tahoe Therapeutics Tahoe 100M Perturbation Atlas
Set type: drug perturbation
Association: gene-drug perturbation associations by differential expression of gene following drug perturbation
Measurement: gene expression by RNA-seq

Increased expression (100):
- SERPINA1 (serpin family A member 1)
- SPTBN1 (spectrin beta, non-erythrocytic 1)
- C3 (complement C3)
- SERPINE1 (serpin family E member 1)
- SVIL (supervillin)
- VEGFA (vascular endothelial growth factor A)
- EEF2 (eukaryotic translation elongation factor 2)
- HIVEP2 (HIVEP zinc finger 2)
- DSPP (dentin sialophosphoprotein)
- TNS1 (tensin 1)
- FNDC3B (fibronectin type III domain containing 3B)
- PEG3 (paternally expressed 3)
- FN1 (fibronectin 1)
- PCBP2 (poly(rC) binding protein 2)
- APLP2 (amyloid beta precursor like protein 2)
- NDRG1 (N-myc downstream regulated 1)
- NEDD9 (neural precursor cell expressed, developmentally down-regulated 9)
- P4HA1 (prolyl 4-hydroxylase subunit alpha 1)
- HSP90AB1 (heat shock protein 90 alpha family class B member 1)
- EPAS1 (endothelial PAS domain protein 1)
- RALGAPA2 (Ral GTPase activating protein catalytic subunit alpha 2)
- GBE1 (1,4-alpha-glucan branching enzyme 1)
- PPP1R15A (protein phosphatase 1 regulatory subunit 15A)
- PLOD2 (procollagen-lysine,2-oxoglutarate 5-dioxygenase 2)
- EIF3A (eukaryotic translation initiation factor 3 subunit A)
- PRAG1 (PEAK1 related, kinase-activating pseudokinase 1)
- SAMD4A (sterile alpha motif domain containing 4A)
- CRY1 (cryptochrome circadian regulator 1)
- RPL3 (ribosomal protein L3)
- NFE2L1 (NFE2 like bZIP transcription factor 1)
- MYH9 (myosin heavy chain 9)
- DDIT4 (DNA damage inducible transcript 4)
- RUNX1 (RUNX family transcription factor 1)
- SYNE1 (spectrin repeat containing nuclear envelope protein 1)
- BHLHE40 (basic helix-loop-helix family member e40)
- SORL1 (sortilin related receptor 1)
- DOCK5 (dedicator of cytokinesis 5)
- MBNL2 (muscleblind like splicing regulator 2)
- SMAD3 (SMAD family member 3)
- HOOK2 (hook microtubule tethering protein 2)
- PLEKHA1 (pleckstrin homology domain containing A1)
- ASAP2 (ArfGAP with SH3 domain, ankyrin repeat and PH domain 2)
- FOSB (FosB proto-oncogene, AP-1 transcription factor subunit)
- MCL1 (MCL1 apoptosis regulator, BCL2 family member)
- INSIG2 (insulin induced gene 2)
- CHST15 (carbohydrate sulfotransferase 15)
- FHIP1A (FHF complex subunit HOOK interacting protein 1A)
- FAM13A (family with sequence similarity 13 member A)
- PFKFB3 (6-phosphofructo-2-kinase/fructose-2,6-biphosphatase 3)
- PLCB1 (phospholipase C beta 1)
- CEP250 (centrosomal protein 250)
- IGFBP1 (insulin like growth factor binding protein 1)
- TGFBI (transforming growth factor beta induced)
- ELL2 (elongation factor for RNA polymerase II 2)
- AKAP13 (A-kinase anchoring protein 13)
- ARRDC3 (arrestin domain containing 3)
- JMJD1C (jumonji domain containing 1C)
- PER2 (period circadian regulator 2)
- AFDN (afadin, adherens junction formation factor)
- MACF1 (microtubule actin crosslinking factor 1)
- GRB10 (growth factor receptor bound protein 10)
- AGAP1 (ArfGAP with GTPase domain, ankyrin repeat and PH domain 1)
- TXNRD1 (thioredoxin reductase 1)
- USP6NL (USP6 N-terminal like)
- ERO1A (endoplasmic reticulum oxidoreductase 1 alpha)
- SLC2A3 (solute carrier family 2 member 3)
- NCKAP1 (NCK associated protein 1)
- AHR (aryl hydrocarbon receptor)
- ERRFI1 (ERBB receptor feedback inhibitor 1)
- RICTOR (RPTOR independent companion of MTOR complex 2)
- HELZ (helicase with zinc finger)
- MBNL1 (muscleblind like splicing regulator 1)
- TBC1D22A (TBC1 domain family member 22A)
- MYO1B (myosin IB)
- BNIP3L (BCL2 interacting protein 3 like)
- TGFBR2 (transforming growth factor beta receptor 2)
- WWC2 (WW and C2 domain containing 2)
- EEF1A1 (eukaryotic translation elongation factor 1 alpha 1)
- PLEC (plectin)
- ARFGEF3 (ARFGEF family member 3)
- UBA6 (ubiquitin like modifier activating enzyme 6)
- ESYT2 (extended synaptotagmin 2)
- SOX9 (SRY-box transcription factor 9)
- TMX4 (thioredoxin related transmembrane protein 4)
- EIF4B (eukaryotic translation initiation factor 4B)
- FOS (Fos proto-oncogene, AP-1 transcription factor subunit)
- EEPD1 (endonuclease/exonuclease/phosphatase family domain containing 1)
- DTNA (dystrobrevin alpha)
- DSCAM (DS cell adhesion molecule)
- TNIP1 (TNFAIP3 interacting protein 1)
- JAK1 (Janus kinase 1)
- FLNB (filamin B)
- FBXO42 (F-box protein 42)
- HNRNPA1 (heterogeneous nuclear ribonucleoprotein A1)
- ZNF638 (zinc finger protein 638)
- DOCK4 (dedicator of cytokinesis 4)
- ITPR3 (inositol 1,4,5-trisphosphate receptor type 3)
- GPCPD1 (glycerophosphocholine phosphodiesterase 1)
- OPTN (optineurin)
- PSME4 (proteasome activator subunit 4)

Decreased expression (100):
- IGF2 (insulin like growth factor 2)
- TPT1 (tumor protein, translationally-controlled 1)
- APOA2 (apolipoprotein A2)
- MT2A (metallothionein 2A)
- TMSB10 (thymosin beta 10)
- GAPDH (glyceraldehyde-3-phosphate dehydrogenase)
- RPS24 (ribosomal protein S24)
- GPC3 (glypican 3)
- HSPA5 (heat shock protein family A (Hsp70) member 5)
- AKAP12 (A-kinase anchoring protein 12)
- RPS6 (ribosomal protein S6)
- RPL11 (ribosomal protein L11)
- TM4SF1 (transmembrane 4 L six family member 1)
- RPL23 (ribosomal protein L23)
- FTL (ferritin light chain)
- RPS21 (ribosomal protein S21)
- SLC38A2 (solute carrier family 38 member 2)
- RPS8 (ribosomal protein S8)
- HMGA1 (high mobility group AT-hook 1)
- RPL34 (ribosomal protein L34)
- TIMP1 (TIMP metallopeptidase inhibitor 1)
- ENO1 (enolase 1)
- VCL (vinculin)
- RPS19 (ribosomal protein S19)
- GNAS (GNAS complex locus)
- DCBLD2 (discoidin, CUB and LCCL domain containing 2)
- RPL35A (ribosomal protein L35a)
- RPS27A (ribosomal protein S27a)
- TFPI (tissue factor pathway inhibitor)
- RPLP1 (ribosomal protein lateral stalk subunit P1)
- APOE (apolipoprotein E)
- ACTG1 (actin gamma 1)
- RPL37A (ribosomal protein L37a)
- RPLP2 (ribosomal protein lateral stalk subunit P2)
- CP (ceruloplasmin)
- ZBTB20 (zinc finger and BTB domain containing 20)
- GPC6 (glypican 6)
- RPL31 (ribosomal protein L31)
- RPL12 (ribosomal protein L12)
- AMBP (alpha-1-microglobulin/bikunin precursor)
- STAT1 (signal transducer and activator of transcription 1)
- PTCHD4 (patched domain containing 4)
- ITGAV (integrin subunit alpha V)
- RPS14 (ribosomal protein S14)
- RPS23 (ribosomal protein S23)
- RPS29 (ribosomal protein S29)
- ISG15 (ISG15 ubiquitin like modifier)
- RPS13 (ribosomal protein S13)
- NPR2 (natriuretic peptide receptor 2)
- TMEM123 (transmembrane protein 123)
- IFI6 (interferon alpha inducible protein 6)
- H1-0 (H1.0 linker histone)
- SCD (stearoyl-CoA desaturase)
- RPL9 (ribosomal protein L9)
- PTMA (prothymosin alpha)
- RPLP0 (ribosomal protein lateral stalk subunit P0)
- RPS16 (ribosomal protein S16)
- ATXN1 (ataxin 1)
- RPL26 (ribosomal protein L26)
- GMDS (GDP-mannose 4,6-dehydratase)
- AHSG (alpha 2-HS glycoprotein)
- RPS10 (ribosomal protein S10)
- IFITM1 (interferon induced transmembrane protein 1)
- RPL38 (ribosomal protein L38)
- SLC16A3 (solute carrier family 16 member 3)
- STAU1 (staufen double-stranded RNA binding protein 1)
- HSP90B1 (heat shock protein 90 beta family member 1)
- RPS25 (ribosomal protein S25)
- MARCKS (myristoylated alanine rich protein kinase C substrate)
- MYL12A (myosin light chain 12A)
- ARPC2 (actin related protein 2/3 complex subunit 2)
- NPAS2 (neuronal PAS domain protein 2)
- SOX5 (SRY-box transcription factor 5)
- PTPRK (protein tyrosine phosphatase receptor type K)
- ETFB (electron transfer flavoprotein subunit beta)
- PLA2G2A (phospholipase A2 group IIA)
- YWHAB (tyrosine 3-monooxygenase/tryptophan 5-monooxygenase activation protein beta)
- EXT1 (exostosin glycosyltransferase 1)
- LYZ (lysozyme)
- RACK1 (receptor for activated C kinase 1)
- PERP (p53 apoptosis effector related to PMP22)
- EGR1 (early growth response 1)
- DLC1 (DLC1 Rho GTPase activating protein)
- RPL28 (ribosomal protein L28)
- RPL19 (ribosomal protein L19)
- SRGAP1 (SLIT-ROBO Rho GTPase activating protein 1)
- GNB1 (G protein subunit beta 1)
- ACSL4 (acyl-CoA synthetase long chain family member 4)
- PARP14 (poly(ADP-ribose) polymerase family member 14)
- MX2 (MX dynamin like GTPase 2)
- RPL32 (ribosomal protein L32)
- GCC2 (GRIP and coiled-coil domain containing 2)
- RPS5 (ribosomal protein S5)
- RAB1A (RAB1A, member RAS oncogene family)
- MYL12B (myosin light chain 12B)
- PNRC1 (proline rich nuclear receptor coactivator 1)
- EIF1 (eukaryotic translation initiation factor 1)
- EHBP1 (EH domain binding protein 1)
- RRBP1 (ribosome binding protein 1)
- IRF2BP2 (interferon regulatory factor 2 binding protein 2)

Gene set: Baicalin_HepG2/C3A
Baicalin perturbation in HepG2/C3A cell line (Tahoe Therapeutics)
